Organism: Homo sapiens
Source: Enrichr library LINCS L1000 Chem Pert
Set type: genes differentially expressed after treatment with a drug or compound
Resource: https://clue.io/

Up-regulated or higher (8):
CCL5 DUSP22 EHMT1 GNG5 GYG2 HBB LGR4 LIMCH1

Down-regulated or lower (12):
BABAM2, BCAT1, BECN1, CACNA1G, CD7, CEP85, CHIC2, HACD3, ITFG2, ME2, SKP1, STAT5B

Set: CPC011 VCAP 6H-3-deoxydenosine-10.0
